Set: CTD-2587H24.5-ASO_G0267577_01-DEGs (part 2 of 3)
Species: Homo sapiens
Database: Enrichr library FANTOM6 lncRNA KD DEGs
Set type: genes differentially expressed after knockdown, knockout, mutation or overexpression of the named gene
Resource: https://fantom.gsc.riken.jp/6/

Up-regulated or higher, continued:
CATSPERG, SNORD35B, TAF1D, RPLP2, SLC26A6, TMEM50A, SETD9, ZNF23, VAMP2, ZSCAN9, TYMP, HSPBAP1, DYRK3, RPL41, SESN2, SETD6, CEP76, EIF4EBP3, ARMC12, KANSL1-AS1, SAT2, FMR1, DANCR, GUSBP11, FGD4,
AKAP17A, SCG5, LSM11, FAM89B, RMND5A, MTERF2, SAT1, ACY1, PRR14, YARS2, KIAA2013, BMP2, ZBTB6, ADAR, MICB, AMACR, RCC1, ZNF219, MAPK11, TSSK6, SRRM3, SMIM26, SH2D6, SH3BP5L, HMOX1,
EMC10, ZNF746, PRPF38B, ZFYVE27, LINC01134, SAP30L, RNF40, KLHL36, GTF2H1, OSTM1, RNF227, CASP4, GRPEL2, BCAR1, DEPDC7, ARVCF, ZSCAN32, PSMB4, CDK13-DT, PJVK, TUBA4A, ZNF821, KDM8, CIMIP2B, ZFAS1,
ZNF600, YTHDF3-DT, NPIPB2, TAP1, TAF12-DT, SNHG15, SERTAD3, NRROS, BCL10, LOC105371814, ZNF701, NAB2, ZNF738, ZNF485, EML2-AS1, TIMP1, CTC-338M12.4, CTDP1-DT, PNPLA2, ACTMAP, ZNF627, IRAK1, ATG2A, IGBP1, ZSWIM1,
RNF5, RNF139, PEX39, ZFAND2A-DT, HSPB2-C11orf52, LENG8-AS1, HDHD3, C17orf67, ZNF143, ZNF677, BEST1, E4F1, NFKBIZ, NOC2L, TMED5, FBXO32, LOC100130370, ZNF691, M6PR, RBM42, DENND10, RUSC1, JMJD6, TNFAIP2, HAS2,
CTSF, LAMB3, ZBTB11, NIP7, RPS27, PGBD2, CDK9, LUZP1, SDCBP, NRAV, NUP153-AS1, GID4, BATF2, MIR3189, HSDL1, LINC01089, IER3-AS1, ZNF670-ZNF695, CYP51A1-AS1, BANP, ALOX12-AS1, PPP2R5B, ZNF224, IRX5, MTF1,
CXorf38, ALAS1, ZNF264, ZBED6, ARMC7, TSC22D4, EPOR, TSPYL2, LOC105369187, LOC100506235, RBM15, GRN, SLC6A15, VLDLR, ALDOC, TPI1P2, SLC25A38, YPEL5, POU5F1, GMIP, ABHD8, UQCRHL, MIEF2, LOC105371730, ZDHHC4,
RBM18, MYPOP, RIC8A, UNC5B-AS1, OSER1, HES7, SLC29A4, RNU4-2, AHI1-DT, ZNF321P, TRAPPC14, RC3H2, OGFOD2, WDR55, DPH1, NR1H2, NCKAP5L, MOAP1, ASB7, PNRC2, SRRT, FAM217B, MIR4458HG, URB1, PLD6,
FRAT2, ARPP19, MIDN, B3GAT3, AKIRIN1, PIPOX, EIF4G1, LINC00324, TRIM39, FICD, B3GALT6, PSG8-AS1, SUPT7L, TBC1D20, CD2AP, HRAS, CWC15, LINC02432, ATG12, MRPL32, ZDBF2, TXNL4B, MKLN1-AS, TOR3A, SLC35E3,
EPHA2, CCND3, DNAJB2, ATXN7L3, BTN2A3P, OGFRL1, SLC25A28, MCTP1, TRIM13, ETNK1, QPCT, NEURL4, LINC02381, PLPP2, SLC43A2, DNAH10, LINC01679, PDCD2, TMEM253, DGKE, RMC1, PPP4R3A, RPL12P12, ATMIN, TSPYL5,
PRDX1, TANK, GPRC5A, HSPA14, FAM91A1, BHLHE40, PROCR, ELF1, BACC1, ZNF174, RITA1, MKNK2, SNHG25, KCNK1, PRSS36, AP1AR, MTHFR, EXO5, FBXO45, TOPORS, ZNF737, HLA-E, TGS1, KCNJ8, RARA,
FMOD, RPS10-NUDT3, MIR3671, ZNF578, CCDC112, RNF20, HSPH1, MEX3B, YOD1, NAPRT, RPS9, CAHM, AGRN, LYSET, PRICKLE2, SPATA1, ATP5F1B, HARS2, ZNF432, LOC124904154, ZNF230, ISCA1, TESK1, ACP5, ZMYND19,
BBLN, SLC52A2, ATXN2-AS, TEN1, GPR157, YTHDC1, EDA2R, TXLNG, MAFK, OGFR, STK38L, UBE2Q1, SLC38A7, TCEAL9, PDE4B, RAPGEF3, RNU1-39P, CCDC117, LINC00570, TNFAIP3, HSD17B14, FAAP24, PPAT, PRDX5, CLK4,
ATP6V1B2, RELL2, PI4KB, RNVU1-6, LTAP1, PLEKHF2, TLE3, RPL7L1, TRIM35, ADIPOR2, SPHK1, TNFRSF12A, ARL5A, ECE2, CLN5, ELOVL4, RIT1, AVPI1, ATP6V0C, MIR4514, OTUD4, LAMC2, STRIP2, TST, OXSR1,
RPL23P2, HSPE1-MOB4, PHF23, PCNX4, EXOSC6, HLA-DMA, ZFP91, GRAMD2B, TRIM66, RNF6, MIR181A2HG, ADAMTS7, NME2, TUBB1, ACER2, ZNF12, BLCAP, CDIPT, CIMIP2A, IFITM3, CROT, KEAP1, FOS, COA6-AS1, ZNF581,
STX6, FBXO3, TMEM115, CLDN1, PLEKHH3, TMEM192, MMADHC, PGAP6, HEXA-AS1, CBLL1-AS1, STAP2, CKB, ZNF814, TFAM, ILRUN-AS1, BPGM, NPAS1, LOC644135, SNORD12C, ACTN1-DT, ING1, ZNF582-DT, SNHG7, DDX3X, ACBD5,
ZNF19, LDAF1, GRIK5, ASTN2, SHC4, BAHD1, FAU, PATL2, FAS, ZNF175, RPL21P98, FBXL3, RFX7, B3GALNT2, USP21, BAZ2B-AS1, VEGFB, SMPDL3A, ERVK3-1, HLA-L, RAB33B-AS1, ALG11, TVP23B, ZNF225-AS1, HSP90AA1,
TMEM30A-DT, IRX2, HSPA1L, BBS10, BAK1, RNMT, LYPD1, ATP6V1C1, LATS2, ZNF783, ZNF317, SETD1A, SERTAD1, POLM, LACC1, CEP68, ZNF692, PDXP, GSTO1, STIM2, C6orf47, NICOL1, SQSTM1, KLHL24, BRMS1,
DSEL-AS1, ZNF582, CCNB1IP1, ZNF169, CRK, PAXIP1-DT, CAMK1G, RPL38, USP49, TNKS2, DGAT1, ZNF778, RPS13, TP53BP2, TEP1, ZDHHC12-DT, HSF2, TRIM28, CDH24, ULK3, FAM117A, SLC16A4, KMT2D, PEX16, CLCN7,
RHBDD2, YWHAG, AIP, UNKL, CHMP2A, TM4SF1, ZNF580, KDM2A, STAG2-AS1, SURF2, NXF1, GM2A, MICA, PIK3IP1-DT, LOC101928728, RAP2A, CDV3, RPS27A, RND3, ZCCHC18, RARA-AS1, INPP5K, FAXDC2, GDF11, LOC101927727,
RPS16, LINC02175, DLG4, GNG12-AS1, HCG11, INPPL1, C5orf22, RN7SL111P, CSNK1D, TRAF6, UQCC6, DIPK2A, NOP53, ZNF790, ATP6AP2, ZDHHC5, RN7SL546P, TGFB3, MCHR1, DDX51, SLC4A11, RTN2, DOLK, ZNF394, ZNF24,
NFKBIE, RMND1, LINC03040, SDAD1P1, CEMIP2, MMP2, RSRP1, GPR3, CRIPT, HINT3, RABGGTA, MFAP5, ZNF669, HDAC2, EEF2, GEM, WNT5A, ESF1, SMIM15, PPP2CA, ADGRF3, DDI2, ACTG1P24, ITGA7, DVL2,
STARD6, THAP7-AS1, GTF2A1, TMEM204, FLCN, CHAC1

Down-regulated or lower (4000):
SLC37A3, CENPO, FBXO43, LXN, RARS2, RPTOR, PARN, RBBP8, HDDC3, NMT1, PTPRM, AURKA, TRRAP, NDUFB5, GNPTAB, H3C12, COL15A1, ARHGAP10, OSR2, SIL1, MPHOSPH6, DGCR2, PEX26, RBM6, IRAK3,
LMNB2, FAR2, DTNBP1, STX17, HRH1, PACRGL, SMC2, GAS1, NACAD, TSLIG1, NRN1, KLF4, FOXO1, TAF4, KIF16B, TAF12, N4BP2L2, FRMD5, DTD2, FAM162B, PNKD, TMEM237, NEK6, KCNT2, MOGS,
ZYG11A, NECTIN2, DIPK1A, CLDN4, HAUS4, SLC4A3, AOPEP, OSTF1, BNC2-AS1, DNAJC17, PFKL, SMARCA4, SAMD12, SUCLG2, FAM124A, TMED10, C3orf18, PXDN, CENPF, TRANK1, EWSR1, LINC00327, PHACTR1, PIGM, RCAN2,
TJP2, STAC, LNPEP, QTGAL, SERPINB6, SH3BP5, TGFBR3, CARS1, LAMC3, LOC154761, KAT6B, QDPR, USP34, ABI2, SUN1, ANXA11, H3C15, PELI2, GOLPH3L, SGK3, RIF1, MCM8, C5, MATN2, GALNT7,
AACS, TUBGCP3, PLCXD3, CEP131, OCLN, DISC1, NCAPG2, LY6K, METTL21A, H2BC15, TENM4, PRPS2, VPS41, DSCC1, BACE1, MEST, HDAC8, TADA3, PSMD13, SLC27A1, FAM114A2, ANGPTL2, NUCKS1, ZDHHC20, DDX11-AS1,
HDAC4, LZTR1, PRKAB2, MPRIP, PPP1R12B, COL11A1, RAB38, ANKRD13A, SBF2-AS1, AK7, SLC1A2, HACD4, NOLC1, ATP7A, MBNL3, SRR, KDM1B, RGS17, SBF2, FAM161A, NEK10, CAMTA1, PRR5, CLEC3B, TRHDE,
PARVB, SLC7A14, FANCI, SLC25A12, RTL10, GNPAT, LRRCC1, SHANK1, TBC1D32, AIG1, COG7, MRTFB, CDO1, PAQR4, NFU1, ATP10A, PIK3R1, JAZF1, PDLIM7, HTR2B, LRRC20, EXOSC7, SVIL-AS1, SVIP, BAZ1B,
EML1, DCTN2, CDK19, CEP295, OXTR, TRAPPC10, LMBR1, PITPNC1, KPNB1, DEAF1, RGS20, ULK2, PCDHGA11, ANPEP, PRR16, DCAF4, MECOM, CDK14, KIAA1328, ADAMTS7P4, MIR199A2, STEEP1, CLCN4, RCOR1, VAT1L,
DTNA, AGTPBP1, STK35, VPS50, GLRB, RBL2, ACKR3, DUS2, FGFR1, SCCPDH, GTF2F2, DYNLT2B, CFAP54, STRBP, SFT2D2, BKGD, ANKRD27, UBE2E3, INTS15, CCNY, GLI1, TMEM223, USP25, CPQ, MYCBP,
MED27, DECR1, AKNA, TCTN2, NHSL2, PRKCE, ALDH1L2, ANKAR, ADAMTS19, ERLIN2, MINDY4, ASAP2, KPNA6, FZD10-AS1, PRTFDC1, ARMH3, SEMA4B, NLGN1, RAD51, PRRC2C, THADA, EXT2, OLFM2, AMPH, ZNF350-AS1,
TSHZ1, SDC2, BIRC5, ZNF277, PTPN1, H4C16, GLYATL2, NPHP4, CSAD, PDE8A, PARP8, PCSK5, SLC2A1, METTL16, GALNT10, NAGA, SPTAN1, CDC26, SH3KBP1, CREB3L2, AZIN2, PTX3, KCNS3, FUT4, TMEM245,
SLMAP, ISY1, MOSPD2, HS2ST1, EXD3, SEC16B, ZWILCH, EEIG1, ANP32E, CMC4, PSME4, CFAP119, ABCC1, SLC9A6, NCAPG, RPRD2, IFT172, CSF1, MAGT1, ZDHHC21, CMC2, B3GNT5, LATS1, PRR12, CRAT,
PSAT1, SRP9, SMPD4, ASCC3, PPP6R3, CAND2, HYI, ADAM12, CEP57L1, EIF2D, FMNL1, RCN1, H2BP1, GNAL, ADGRG6, KRT10-AS1, MTMR1, NDC80, CUL9, CADM1, IFT70A, PHLPP2, ADCY6, ELP4, NAA25,
WWOX, WDR5, CDC45, C1RL-AS1, LMO7, IGF2BP3, H2BC26, ZNF528, ABCB10, PCCB, RDX, LOC101927178, PPP1R7, AFDN, XRCC5, IFT54, MRPL1, PALM2AKAP2, CEP350, TBC1D31, YWHAE, CDKN3, FLNB, FAM66B, H1-4,
PARP1, SLC71A2, CRLS1, IDE, LMNA, TTC7A, CUEDC1, TLK2, TIMM9, KDM1A, ARID1B, SLC10A7, LOC100288637, IFT22, SLC71A3P, EMG1, RPAP1, ZMYM4, THOP1, UBXN2A, PCNT, DRC9, ZNF285, CCDC170, DGLUCY,
NOS1AP, SHROOM2, CYB561, MGST2, SCN8A, NDUFA7, CDK2AP2, MYH9, NDUFA12, RBMXL1, PTDSS1, PON2, KIAA0586, USP8, TBL1X, XPR1, CUL2, SLC47A1, CCDC124, SPOCD1, AFMID, KIF23, MAP4, CRACR2A, PCM1,
CCDC171, ZCCHC24, C2CD5, C1orf159, SLC38A10, PBRM1, BMERB1, ATXN10, APCDD1L, MEOX2, SHANK2, E2F8, TRAPPC3, HHEX, SLC35D2, PPIG, ST7L, CEP63, CEP43, GTSE1, AP1M1, GULP1, MRGPRF-AS1, KLHDC1, CAV1,
GRB2, CMYA5, SFXN2, RAD54L, ZNF548, ZNF492, DYRK4, ATP5MC2, PTGFRN, ALDH3A2, POLD2, PBX4, AFAP1L2, STXBP1, BLOC1S1, SMCO4, H2AC7, ACO2, SNX24, NFE2L3, ARHGEF39, HJURP, PTGES, ETAA1, ZNF638,
RPA1, TMEM131, LGALS3, PAQR5, RHOU, RRP8, MBNL1, PHOSPHO2-KLHL23, HACD1, ISY1-RAB43, ASF1B, PTPN2, BORCS5, NDUFAF2, CXXC5, TMEM51, MIOS, NR2F2-AS1, DNM2, RBL1, PRH1-TAS2R14, TTC23, CPT1A, OGDH, PYROXD2,
RASA2, COX10-DT, ANKMY2, AKTIP, CHST11, ELOVL2, GPSM1, PRIM1, BRI3BP, CUL1, LINC02202, NID1, NAALADL2, METTL3, PTGIS, NMNAT1, LRBA, CEP85, PPARG, ANAPC1, ZDHHC16, DHX15, COA3, ALG10, UCHL3,
ANKRD12, PRKAR1B, RASGRP3, ITGA6, LOC101930112, RNF207, DOP1B, ZNF135, MRPS14, LRIG1, ATM, PSMG2, FBXO42, ZNRF3, TBX5, TMCC1, MAPK10, RPS6KB1, PEAR1, DNAJA3, SLC31A1, GRP, AVEN, MTDH, CYP7B1,
STRN3, CHN1, INO80E, TECPR1, MOXD1, SSPN, ABLIM1, MPZL1, LSM14A, KIAA0232, ATF6, ARHGAP1, RTCA, ITPR3, SEC11A, PITX1, MYO1E, CCDC191, NLGN4Y, OSBPL6, C5orf15, SOCS1, ACP3, SUSD1, KCNH1,
STIMATE, XYLT2, NEDD8-MDP1, LSS, SEPTIN9, DPF3, SPAST, LOC124902629, POC1A, APPL2, CASC3, ANKUB1, MLLT10, HIBCH, FLT3LG, ASPM, FAM86DP, SGO1, G3BP1, TRIO, ARSJ, EFCAB11, DDX50, DOCK1, C2orf76,
KCNQ5, TWIST2, ACVR1, CCDC102B, FANCL, MTCP1, CDKN2A, SLC12A9-AS1, ARPIN, VCF2, RALGPS1, SEC24C, DBF4B, ARL8B, KIF11, FANCA, CYB5R5, BIVM, THRB, MGRN1, GLIPR2, SIPA1L3, SLC66A3, CCDC125, HIGD1A,
PCMT1, RSPH9, CLIP1, GYPC, FGF14-AS2, MTG1, PTGFR, ATPSCKMT, EFS, GSPT1, SSC5D, NAT10, LMF1, RUSF1, KIAA0825, FGF13, PBK, ZNF385D, GRIN2D, RBMX, PSMB7, FILIP1, PEPD, POGZ, DNAH5,
COA8, CCDC150, STARD9, MPV17, CLEC2D, LOC124900254, UMAD1, NSUN5P1, DENND1A, ZNF839, CHAF1A, CENPK, BDKRB2, POLQ, MAP4K3-DT, SLC38A4, SMUG1, CFAP97, ZNF781, RSPRY1, NUP35, CHST3, GNB1, SH3GL1, F2RL2,
KIF18A, UBE2V1, PACSIN3, C1orf21, TRIM25, PPP1R3C, ANO4, MYCBP2, MIR4999, POLA1, SLC25A35, PLP2, PLXNC1, BNC2, SFMBT1, MAP1B, ERMARD, MON1A, CTNNAL1, SKA2, MRPL11, FBXW11, YLPM1, TNFRSF1B, DAAM1,
MTFR1, CAPRIN1, MIS18BP1, DLG5, TNRC6A, TMEM175, CDC42BPA, PIP5K1C, LPCAT3, TBC1D8B, NUP133, PAM, NUSAP1, NKTR, USP54, SIX2, GINS3, PPP2R5D, AAMDC, FER, AHNAK2, ZNF624, STOML1, PRKRA, GNA11,
HPCAL1, DYNC1I2, SLC7A1, TMSB15A, ME3, RNF152, MTA3, PKN2, STK39, IQSEC2, PCDHGB7, RTTN, SUDS3, CLIP2, TSPAN9, ST6GALNAC5, BICRA, POLR3B, SEC63, GPM6B, HSDL2, MTM1, AK4, DLG1, KHK,
EXOC6B, IFT80, GATB, AP3S1, MEF2B, GRIA1, PPP1R21, NCLN, DPM3, LRR1, PTCH1, CTDSPL, B4GAT1-DT, WARS1, XYLT1, PAK1, B9D1, PDE5A, SMARCB1, YWHAQ, H3-7, CMKLR2, KCTD3, FAM228B, NTN4,
EPG5, NAV1, SIPA1L1, MTFR2, PRSS12, APCDD1, MDM4, SPICE1, GRIA4, DMXL2, RHOT1, MXD3, PASK, PITX1-AS1, ZW10, PLPPR4, TOP6BL, VPS39, FBXW2, TCF3, CHD6, GOSR2, TLR3, BCAT1, DPM2,
YEATS2, FGD1, C3orf70, TRAF5, MTMR3, ZC4H2, TMEM214, OSR1, C6orf141, MSH2, USO1, NRP1, KIFC1, ZNG1E, PAFAH1B1, SLC23A2, GALNT18, CTNND1, BBS9, RNF182, TCEANC2, PLPP7, NKX3-1, ARHGEF18, MAN2C1,
LYRM7, MOV10, CLSTN1, GNG2, XPO6, WDR62, SMAD6, SSBP1, TCF7L1, SELENOP, HSPA5, FAT4, RAI14, TMEM54, TTC3, PALS2, SGCE, ERGIC1, PSD3, ARFIP1, SS18, CMPK1, NREP, EPB41L1, SGF29,
CFAP263, KAT7, TCTN1, ZNF362, FGD6, ZEB1, CERK, GSTA4, ARV1, TECR, TYK2, USP4, TACC3, MCOLN3, VSTM4, KDM3B, TMEM120B, DLEU7-AS1, AK5, KMT5A, KRTAP1-5, SLC25A26, KDM2B, LURAP1, CKAP2L,
DYNC1LI2, SH2D4A, TASP1, TIAM2, ERCC4, MYH10, ITPK1, DNAH14, KIF14, CSTPP1, PRPSAP1, DENND5A, IL21R, SVIL, AP3B1, ZDHHC7, LMNB1, MED20, NUDCD3, PPIP5K2, NUP43, SCD5, ALPK2, DPY30, GLI3,
PCCA, JPH2, GPRASP1, WDTC1, CCNA2, PCNX2, GREM2, MOB3A, SLC30A6, SNTA1, DNAJC11, MAN1A1, HOOK3, TSPAN31, SCFD2, CDC42BPB, DENND5B, ZNF512, SCML2, ACTR1A, MANSC1, RBMS2, DDX19B, UNC13B, DMC1,
CEP128, BARD1, FN3KRP, UBE2L3, SYMPK, SMS, ARHGAP26, ENTPD5, SH3PXD2A, TJP1, TRIM44, NCAM2, PRIM2, PTK2B, DMXL1, SEPTIN11, CHROMR, EPHB2, DNAAF5, CEP44, TMEM119, KATNBL1, PIGU, SH3BP2, ZFAND1,
LRRC27, TLN2, MIER2, XPO1, TRPM4, SNF8, ALAD, CCDC24, ATP1A1-AS1, THBS2, DISP1, LIMK1, BRD3OS, MDC1, ST20, FH, PSIP1, PLEKHA2, CALHM6, UACA, CNRIP1, KIF3C, FBXL4, VEPH1, RBPJ,
EPB41L3, SH3BGR, PRKACB, BLM, GAB2, VASH1, PTRH1, CAMKK2, GLIS3, PIMREG, PDS5B, OMA1, ACAD9, EVA1C, FASTKD1, CNOT6L, TAOK3, SPTBN1, LRCH3, PCDHGA7, ZDHHC1, AXIN2, DENND1B, PRKAG2, NIBAN2,
NMT2, TAF1B, COMMD10, HECW1, PALLD, TRAP1, HLX, PPA2, TOX-DT, MFHAS1, VAX2, SUPT20H, CCDC6, VPS13D, SMAP2, SETD3, SCMH1, R3HDM4, DCPS, ITGA9-AS1, ARHGAP19-SLIT1, SYTL4, SIX1, PXMP2, ITGBL1,
ZNF664-RFLNA, CAPS2, TBC1D2, USP13, DZANK1, DBNL, MTRFR, FAM20C, ZFPM2, MIR638, DRAM1, TPM1, TBC1D8, PFAS, FBXO25, LAMA2, TBCD, WASF2, INIP, ICA1L, MICAL2, AP1G1, SMAP1, LYST, NF2,
SPHKAP, TRIM2, DST, HIKESHI, HLA-DPB1, SPAG5, IL11RA, EML2, BAIAP2L1, CD82, ACSS2, UBXN2B, SNX30, PEMT, PPP2R5C, BHLHE41, SEC23B, MTHFD1, MEMO1, RNFT2, TMEM218, MTUS1, SDHAP3, FANCF, TUBA1B,
SLC1A3, RAPH1, PROSER3, GPR107, IGFLR1, SMCHD1, TTC31, GMDS-DT, TTC28, CDKN2C, CAPN2, LYPD6, FNDC3A, MTIF3, TOX2, RIBC2, STK10, TCAF2, MYBL2, EFHC1, LDLRAP1, CDKL1, EFNB2, LINC00667, RHOA,
NSD3, KATNA1, STIMATE-MUSTN1, SH3PXD2B, ATP11A, MAGOHB, FOXN3, KIF4A, DIAPH2, NEDD8, EHD1, DZIP3, LPIN1, ANKS1A, ETV1, PIAS3, ODAD2, SYNE1, ASCC2, PXMP4, GTF2IP4, IL10RB, EEF1AKMT2, CCDC74A, PPP3CC,
MAGI3, RAMP1, FMNL2, PATJ, CNPY4, CBFB, SNX15, MAP9, MTHFD1L, COG6, ZNF652, H1-5, BUB1, EXOSC9, RFC5, ARPIN-AP3S2, EIF4EBP1, MRPL22, SOS1, CEP164, CHSY3, GLT8D1, DTNB, KNSTRN, PSRC1,
HERC6, AGO3, UGCG, GK5, TACSTD2, ANO6, EEA1, NCALD, ZNF544, EPN2, PID1, ACACB, ZNF331, PDPK1, SYNPO2, METTL2B, ALMS1, DYNC2LI1, SPECC1, PTER, TCF7L2, ZC3H3, MIR5588, C2CD3, AGAP2-AS1,
VOPP1, SMARCC1, CAP1, MAP3K20, AFF1, RGS10, PTBP3, SLC20A2, FANK1, NRDC, MIR99AHG, RAP1A, CALU, MECP2, PLEKHH2, GIT2, KIF18B, EZH2, RALB, PRKD1, CRIM1, DHTKD1, H2BC5, VANGL1, ST20-MTHFS,
FAXC, PGM1, TMEM161B-DT, RMI2, CCL28, CYTH3, MB21D2, ZC3H14, ROBO2, TTF2, SRBD1, CYTOR, CARMIL1, PPP3CB, MICALL2, EDNRA, XXYLT1, DRC8, MAU2, LRRC32, POFUT1, HADH, TPST1, GCN1, BMPR2,
CHCHD6, TFCP2, TSPOAP1, TRIP13, RPH3AL, ELMOD1, JAK2, SFMBT2, COX10, PI4KA, NPDC1, NEO1, TBC1D22A, ZNF404, JAKMIP2, UBR7, SPTSSA, FBLN5, ZC3H7B, SLC25A29, DNAL1, ITGB3BP, ATE1, LAMA1, CDC7,
NUP155, VPS33A, PARPBP, CCDC92, HCFC2, MAP2K5, ADCY3, INCENP, SCRN1, POP5, WNT5B, TAFA5, CLOCK, EBNA1BP2, GJC1, COL6A3, SDF2L1, PTCH2, DEPDC1, MEG3, PRKCA, NPTX1, SHISAL1, BLTP1, DROSHA,
FMC1, CDC42EP3, CIBAR1, ADGRB2, IFT27, ZFP64, PNPT1, TPX2, TICRR, LBH, RTKN2, COL14A1, TRIM37, DENND4A, LONP2, POLB, SYNJ2BP, UBE2N, PBX1, SSH2, MARK4, GPD1L, EIF5B, LIFR, TRAPPC9,
VPS54, ALS2, GON4L, NUBPL, ENOSF1, TRIOBP, DPCD, HNRNPC, GALNT2, MAMDC2, ESPL1, ALPK1, ITFG1, HLTF, LY75-CD302, SASS6, ZNF41, IQCC, TBL1XR1, PXK, EML4, KPNA3, SUGT1P4-STRA6LP-CCDC180, SEPTIN6, KREMEN1,
DHX16, FAM149A, TYMS, CLSTN3, ATAD3B, VIT, SUMF2, TRMT11, INSIG2, RNF150, ANAPC10, ANKRD33B, ZNF575, LIMA1, XRCC2, USP3, CFAP44, KIFAP3, AP1G2-AS1, SSX2IP, NSMCE1, PDXDC2P-NPIPB14P, HERC4, PLEKHA8P1, HAT1,
ADGRA2, GPX7, RAB40B, ANAPC5, A1BG, SUCLG2-DT, DOCK5, NFIX, RAB10, ZZZ3, ENDOV, STMP1, ERMAP, BCAS4, RNF180, SNAP23, MYO1B, ARFGEF1, LAS1L, POLE, BCL7C, MCU, KIF26B, ARFGAP2, PMS1,
SLC35F2, ACSL1, THOC2, MED14, KRCC1, TRMT2B, CD83, EDC3, VARS1, MGST1, MORN1, CPA4, DOP1A, VAMP5, SPAG9, MAML2, MACROH2A1, CERS6, ACOT9, OIP5, EXOSC10, EXOSC2, MPDU1, CHEK2, TINAGL1,
RINT1, RAB3B, PPARA, L2HGDH, MAN2A1, TPMT, CEP97, TSEN15, RNA5SP21, FAM229B, BSCL2, STAM2, METTL2A, JDP2, DOCK11, NETO2, GLUD1, SLC25A16, RALGPS2, ERLIN1, OGG1, TMEM267, DPP4, LINC01278, MAPKAP1,
CDC25C, GPD2, CTNNBIP1, CDCP1, SPATA6, AGFG2, SLC1A5, SMC1A, OSBPL10, FOXK2, PDK3, OLA1, LYRM4, BORA, COLEC12, PRSS53, ATF7-NPFF, NIT2, PPP6R2, DNER, MND1, CORO2B, PLSCR1, RGL3, NCS1,
ATPAF2, PRECSIT, NUMB, HGSNAT, C2orf74-DT, CBR3, KALRN, DOCK2, KIAA1549, RABL2B, WNT2, SERP2, ARHGAP39, INSR, SMG1P5, RPGRIP1L, DMGDH, XG, EXOC6, ANKRD36C, KATNIP, FAM151B, PTPN13, HERC1, PPM1K,
PFKFB4, C1orf220, DNMT3B, MDN1, ELP6, SEMA3E, DAPK2, SCRN2, ZFAND3, LSM6, MEGF9, CRADD, MEF2A, H6PD, SSBP3, USP1, PCDHGB4, CYYR1-AS1, SYCP2L, GTPBP1, LRIG3, AQP1, PCLAF, COQ3, EIF4G3,
PXYLP1, COQ7, LINC01775, TAMM41, PCDHGA12, NYNRIN, ZNF346, NALF1, PLEKHA5, TEX2, LRRC1, SATB2, VKORC1L1, PC, CNOT2, ASPH, CCDC152, KCNMA1, GALNT12, CYBC1, ACTR3C, ZFX, DOK1, ZFHX4, IDNK,
KMT2A, ABI3BP, MLXIP, BOLA1, PTPRS, PDCD2L, METAP1D, CUX1, GSTM5, ZFP36L1, CRTC1, RANGAP1, SLIT2, NAA15, TOMM40, STAU2, POLE2, MITF, GAREM1, LPP, MAPK1, ACOT7, ZNF664, RALGAPA1, KCNJ5-AS1,
NDUFAF3, PRADC1, BRME1, CD9, CANX, FIBCD1, GLI2, SANBR, PARL, CPLANE2, DDX11, PSPH, FDFT1, DYNC2I2, PRIMPOL, MTRES1, SMIM14, MACROD1, ZNF239, WDHD1, PDXK, GLT8D2, FAM114A1, MSMO1, DNM1,
RXRA, NR2C1, GOLGA3, SLC14A1, TMTC3, THRAP3, CTPS2, HMGN3, ZNF367, PDE9A, ARIH2, RTN4RL1, ABTB3, IGFBP3, UBE2W, URI1, FBN2, PITPNA-AS1, NFASC, P4HA1, TMEM106C, UCHL5, GBF1, PRMT7, OST4,
CDT1, POFUT3, ZNF445, ABCA5, ARHGAP33, DEPDC1B, BDH1, NXPE3, ATAD5, CELF1, HNRNPA1L2, GPKOW, TMPO-AS1, CCDC159, HYKK, MCTS1, TNFSF4, DNMT1, CDK15, AK2, CDCA7L, VPS35L, GLI4, ENDOD1, HERC2P9,
TNPO3, FBLN7, FAM171A1, HELLS, ZNF678, DNPH1, E2F2, DAP, EVI5, TRAPPC12, LINC00857, MTA1-DT, ENAH, AKNAD1, FIRRM, MLH1, THSD7A, POGLUT3, TMCO1, EVL, LHPP, COL27A1, TCF20, R3HDM1, MECR,
XNDC1N, TCF7, BAALC, TMEM184B, TMTC1, ECHDC2, SUGT1P3, DHFR, NEGR1, COL5A1, PPFIA4, ABCB8, SLC8A1, CCDC91, LMO7-AS1, CCNL2, KSR1, BCL2, ZNF546, NSL1, FBXW4, NDFIP1, CDK1, MIR3143, DSEL,
RNGTT, NTF3, SEPHS1, MTBP, HEATR5A, IQGAP3, CTDSPL2, MTMR12, SAMHD1, AGO2, ATG4C, BIN1, BRWD1, RNASEH2A, ILKAP, CHD4, ST6GALNAC3, NKX2-6, WRN, PCDHGA9, MARK1, NCOA1, ECE1, CENPW, CNTN3,
UBASH3B, DIAPH3, NBDY, PIGN, PGPEP1, LINC00517, CLCC1, FBXO21, COL13A1, MCOLN2, CFAP69, ARNT2, SSU72, GLYCTK, WDFY3, SMYD2, GALNT14, ZNF726, NUP85, UTRN, MIR3936HG, SNED1, ROBO1, RTN4IP1, EBF1,
BCL7B, SBSPON, SCFD1, JRK, CSTF3, CORO7-PAM16, PRKCI, DYNC2H1, DOK6, C22orf15, PAXX, SPC25, SCAI, LRP5, FHOD3, APCDD1L-DT, AGPAT3, ITGB8, FMN2, CCDC134, LCLAT1, FAM204A, GNG12, EXOC4, NOL9
